Set: Phylloquinone
Species: Homo sapiens
Database: Enrichr library LINCS L1000 Chem Pert Consensus Sigs
Set type: genes differentially expressed after treatment with a drug or compound
Resource: https://maayanlab.cloud/sigcom-lincs/#/Download

Up-regulated or higher (248):
LGR4, CMTM6, NRN1, PMP2, BPHL, ITGA6, IFIT1, SLC25A14, BRIP1, FN3KRP, SCGB2A1, UTRN, GALNT12, SGCE, CCNE2, MYBPC1, POLR2J, GALNT11, VTCN1, SMIM8, FHOD3, CD59, GPM6B, BBOX1, TAF9B,
PCSK1N, SHB, BCAR3, TGFBR2, IFI44, TCN1, PIN1, RMND1, INAVA, SPA17, NUBPL, CEMIP, DMD, DNPH1, KIF23, GRAMD2B, BCAT1, IFI44L, MAMLD1, ZNF224, PDP1, ANGPT1, RPA3, CCNB2, ISG15,
RAB23, LY6E, CX3CR1, RIDA, ERC1, GFAP, PHYH, HMGN3, KCNK2, NPR3, POLE3, NPIPB3, EFEMP1, SMYD3, ACOX1, PWP1, RPS4Y1, NARF, PADI2, EEF1D, WT1, PEG10, CSRP2, OXR1, NDRG2,
CRISP3, NMRK1, PLCB1, GNG11, TCIM, TAGLN2, TSEN2, SMARCA2, PDAP1, AP2M1, PAX6, ZWILCH, MMP7, DSN1, ENC1, NREP, DKK3, PODXL, PCYOX1, VPS37B, KLHL23, EML4, CRYAB, TPSAB1, TMEM63A,
SATB2, TMEM168, FOXC1, ELANE, THAP11, TOX, MID1, FEZ1, PDGFC, DLD, HACD3, KCNJ16, LDHB, ASNSD1, HAS2, CBR1, NDUFB6, FLRT3, IFT22, IL1RAP, FOLR1, RCN2, CCNB1IP1, LAPTM4B, LRRN3,
ADD3, DNM3, CLTC, PRNP, SCRG1, RHOBTB3, FJX1, RGS1, NECTIN3, SRI, SDHAF3, TSPAN12, SPIN1, CDC42EP3, TCEAL1, BEX3, DAZAP2, BHLHE41, DMAC2L, BTBD3, NRCAM, S100B, NR4A2, CACNA1D, KLHDC3,
MBOAT7, PDE4B, PTPRM, MOCS2, ALOX5AP, KCTD5, TPSB2, PJA2, AKAP9, PKM, AGAP1, B3GALNT1, CASD1, WWTR1, GTPBP8, YPEL5, PRKCA, TMEM50B, F2R, SLC4A4, MATN2, TACSTD2, MAPK14, CYC1, SELENOW,
PAM, STUB1, CRELD2, TRMT2B, HPGD, HMG20B, EDF1, GLRB, ID4, ASAP1, PROM1, PILRB, DLX2, AKIRIN1, RNF167, PMM1, CKLF, DPM3, PREPL, DKK1, RNFT1, ANXA6, GNA13, COPA, ABCC3,
BIN1, UQCRC2, MRPS33, RXYLT1, KRAS, EMX2, GPM6A, VPS28, FAM107A, CCN3, TEX30, GAD1, JMJD6, ANKMY2, DCTN3, GGCT, DCUN1D4, TRAM1, NCALD, HERC6, RNASE2, TWSG1, EHD3, ACTR2, EXOC5,
COA1, CD200, ADK, PKP2, CXADR, GSTM3, TMX4, NR4A3, ANKRD6, BET1, AP1S1, POSTN, CDK6, MEIS2, CETN2, MEIS1, HSD17B10, RPL10, TNIK, SDC4, MICALL2, PAPSS2, ABCG1

Down-regulated or lower (248):
TCF4, IRF6, DEPP1, CCL4, FGB, SIDT2, SASH1, LYVE1, FOXO1, TYMP, SPON2, MTA1, FADS2, SLC16A1, CYB5R1, SLC7A1, SERPINF1, F12, C5AR1, CCNB1, POU2AF1, IFI30, PGC, FBLN1, DHCR24,
DDIT4, SERPINA1, MICALL1, EIF5A, PI3, ABLIM1, TXNDC9, MAFB, MAF, ISG20, HMGCS2, FGR, TUBB2A, ID1, REG3A, DEFA5, GDF15, EPB41L3, WDTC1, TBX3, HBB, TBC1D9, COL6A2, CTNNB1, SCD,
NNMT, AKR1C2, AQP9, CD36, TM9SF3, CAPG, TMEM176B, APOB, RNF10, RHOB, HSD11B1, SELENBP1, DLK1, NR2F6, CXCL9, SELENOP, RGL1, NUP58, STEAP1, OLFM4, SF3A2, HEBP2, ENPP2, PRKCB, ADM,
CLIC2, CLIC4, LILRB2, ZNF217, MAGEA3, ACSL1, ATP6V1D, AKR1C1, ST6GAL1, CCL8, GCHFR, PRKAR2B, HNRNPL, CDKN1C, ZNF586, IL1R1, ALDH1A3, LDB2, S100A9, IFNGR1, TSPAN14, AKR1B10, HMGCS1, FGL1, SPRR1A,
BASP1, SLC39A8, LCK, SAP30, SOCS1, TFF1, TRIM22, STXBP2, C2, CSF2RB, KRT6B, FASN, RNASE1, RARRES2, GRK5, CD163, KYNU, SLC7A8, MCOLN1, SPARCL1, IL32, ANXA4, CFB, ALOX5, FGG,
GSTP1, CYB5A, FTH1, ZNF423, CILP, CD38, HLA-DQA1, KRT18, AEBP1, PLIN2, LRRC15, SUPV3L1, APOL1, TDO2, RHOH, PELI1, TMBIM1, SERPINB5, PFKM, CCDC86, BIK, TPD52L1, IFI27, FKBP5, THBD,
CCR1, PALM, TFF3, SPRR1B, CEBPB, TCL1A, REG1A, FXYD3, ALDH1A1, TMEM140, CDH1, GJA1, COXFA4L2, CFH, IDO1, RCBTB2, PNKP, ABCC1, JCHAIN, CYBB, ELF1, HSPA2, KRT6A, DSG3, TMT1A,
SWAP70, PTGIS, SEMA3F, GBP2, ACKR3, FCN1, MS4A1, CD93, CAST, TGM2, MAFG, TM4SF4, CXCL1, FCER1G, SERINC5, AKR1C3, CLEC3B, CYTIP, ST3GAL5, VWF, GLUD1, S100A12, HSPH1, AIM2, PLA2G2A,
IGFBP6, CLEC2B, CHST15, CAMK2N1, MAOA, TSPAN8, GPX2, MSMB, CHMP4A, COCH, CD40, COLEC12, CD8A, PNOC, DUSP22, MFAP5, CEPT1, GPR137B, SERPINB9, ALCAM, PLS3, ALDH2, ACP5, CES1, KLRK1,
CYP1B1, CA12, NTS, RGS5, MME, MMP19, RCBTB1, GIMAP6, SERPING1, LYZ, IL10RA, RBM47, TNFAIP6, SFN, RIPOR2, IGFBP2, CTSK, GLB1L2, CRISPLD2, FN1, CRABP1, TWIST1, KLF6
